Set: LJP006 MCF7 3H-BMS-345541-1.11
Species: Homo sapiens
Database: Enrichr library LINCS L1000 Chem Pert
Set type: genes differentially expressed after treatment with a drug or compound
Resource: https://clue.io/

Up-regulated or higher (76):
- FUCA1 (alpha-L-fucosidase 1)
- LAPTM4B (lysosomal protein transmembrane 4 beta)
- FASTKD5 (FASTK mitochondrial RNA regulator 5)
- PRAME (PRAME nuclear receptor transcriptional regulator)
- PITX1 (paired like homeodomain 1)
- MT1M (metallothionein 1M)
- GREM1 (gremlin 1, DAN family BMP antagonist)
- ACP3 (acid phosphatase 3)
- PDE4DIP (phosphodiesterase 4D interacting protein)
- CSGALNACT1 (chondroitin sulfate N-acetylgalactosaminyltransferase 1)
- GDF15 (growth differentiation factor 15)
- AGL (amylo-alpha-1,6-glucosidase and 4-alpha-glucanotransferase)
- ADAM10 (ADAM metallopeptidase domain 10)
- FOXG1 (forkhead box G1)
- COL11A1 (collagen type XI alpha 1 chain)
- VDAC3 (voltage dependent anion channel 3)
- EGR1 (early growth response 1)
- OLFM4 (olfactomedin 4)
- CYP4B1 (cytochrome P450 family 4 subfamily B member 1)
- IL7R (interleukin 7 receptor)
- LTBP2 (latent transforming growth factor beta binding protein 2)
- SORT1 (sortilin 1)
- IGKC (immunoglobulin kappa constant)
- ARPP19 (cAMP regulated phosphoprotein 19)
- SFRP1 (secreted frizzled related protein 1)
- NPTX2 (neuronal pentraxin 2)
- PLA2G2A (phospholipase A2 group IIA)
- TRIB2 (tribbles pseudokinase 2)
- FKBP1A (FKBP prolyl isomerase 1A)
- CDKN1C (cyclin dependent kinase inhibitor 1C)
- PTN (pleiotrophin)
- TAGLN2 (transgelin 2)
- ISYNA1 (inositol-3-phosphate synthase 1)
- IFI6 (interferon alpha inducible protein 6)
- CLNS1A (chloride nucleotide-sensitive channel 1A)
- GLUL (glutamate-ammonia ligase)
- LUM (lumican)
- GSN (gelsolin)
- GPNMB (glycoprotein nmb)
- NBL1 (NBL1, DAN family BMP antagonist)
- COMP (cartilage oligomeric matrix protein)
- MSLN (mesothelin)
- GPC4 (glypican 4)
- GMPR (guanosine monophosphate reductase)
- PRDX2 (peroxiredoxin 2)
- TKT (transketolase)
- HOXA10 (homeobox A10)
- ID2 (inhibitor of DNA binding 2)
- EMP2 (epithelial membrane protein 2)
- BTG3 (BTG anti-proliferation factor 3)
- TGM2 (transglutaminase 2)
- SERPINE1 (serpin family E member 1)
- ISG15 (ISG15 ubiquitin like modifier)
- NRGN (neurogranin)
- HLA-B (major histocompatibility complex, class I, B)
- SGK1 (serum/glucocorticoid regulated kinase 1)
- SAT1 (spermidine/spermine N1-acetyltransferase 1)
- ALDH1A3 (aldehyde dehydrogenase 1 family member A3)
- SFN (stratifin)
- PCK1 (phosphoenolpyruvate carboxykinase 1)
- CHI3L1 (chitinase 3 like 1)
- FBXO11 (F-box protein 11)
- IGFBP2 (insulin like growth factor binding protein 2)
- SRRM2 (serine/arginine repetitive matrix 2)
- SPARC (secreted protein acidic and cysteine rich)
- DHCR24 (24-dehydrocholesterol reductase)
- TMSB15A (thymosin beta 15A)
- FAM171A1 (family with sequence similarity 171 member A1)
- AREG (amphiregulin)
- MITF (melanocyte inducing transcription factor)
- RGS2 (regulator of G protein signaling 2)
- WT1 (WT1 transcription factor)
- EPS8 (EGFR pathway substrate 8, signaling adaptor)
- BACE2 (beta-secretase 2)
- HIGD1A (HIG1 hypoxia inducible domain family member 1A)
- CXCL8 (C-X-C motif chemokine ligand 8)

Down-regulated or lower (73):
NRCAM, CD24, FABP4, JADE2, BTG2, GPATCH8, ANKRD36B, PKP2, ABCC5, CEMIP2, ITGA6, POLG2, UBR5, PCF11, CELSR2, PPP1R12A, HOPX, CRIM1, CKAP4, PXDN, GALNT7, DENND1B, VAV3, CD200, BAZ1A,
AGR2, CHAC1, CCNF, GALNT6, PLAC8, TMEM176B, DHRS2, MGLL, TCFL5, TBC1D9, DICER1, TCF4, DUSP4, ZNF217, FABP5, CX3CR1, TOR1A, BCL2, PEG3, TFAP2A, AMIGO2, CRYBG1, ARID4B, KRAS, FCGBP,
MED13, SLC16A6, ZBTB35, EIF5, RXRA, BEX1, PNN, KDM5B, CNOT2, TAGLN, GATA3, SETX, APPBP2, CREB1, ATXN1, PODXL, ITM2A, RNMT, PTPRE, APBB2, DKK1, ABCG1, NUP62
